Organism: Homo sapiens
Source: Harmonizome dataset LINCS L1000 CMAP Signatures of Differentially Expressed Genes for Small Molecules
Set type: small molecule perturbation
Association: gene-small molecule associations by differential expression of gene following small molecule perturbation
Measurement: gene expression by L1000 assay

Increased expression (181):
TOB1, MAGEB2, CD9, JPT1, TUBA1A, COG5, RAB11FIP1, RAD9A, IRF7, ENPP1, PLAU, ARHGAP29, ALDH1A2, TYROBP, EPHX1, RPS6KA1, ME1, MT1F, MKNK1, MCOLN1, SLC1A1, NOSIP, MT1E, PRSS21, IL17RB,
CTSW, IFI44L, OLFM4, LGALS3, NEFH, NR4A2, S100P, MT1G, SLC25A4, SRSF6, MOSPD1, SPINT2, CDKN1A, BNIP3L, CDH1, LGALS1, MIR22HG, ENPP4, OAT, WFS1, LIPA, IFI27, IFI44, CAP1, CPM,
1060P11.3, H4C8, TCEAL9, POLR2L, RHOB, CITED2, TSPAN4, IER2, IER3, STAB1, CD47, H2BC4, TKTL1, TRIM36, PHKG2, ABAT, BASP1, PTGDS, PLAT, IFI6, AKR1B1, AKAP12, EIF5A, TUBA4A, HSP90B1,
DHRS2, PLA2G15, NFATC3, FBLN5, EGR1, ATP6V1D, DNAJB1, NEU1, H2BC5, DCN, VNN1, CALM1, NR2F1, CD24, SSR3, SCPEP1, VWA5A, RSAD2, RCAN1, GCA, SLC75A1, MYBL1, MSX1, SAT1, MT1X,
SGK1, DLK1, SIK1, HMOX1, ISG15, IFIT1, CCND3, STAT1, KCNK3, RGS2, GNAS, ACOT7, TUFT1, MT1H, H2AC6, ACSL3, MEG3, KLHL41, MLF1, CHAC1, CORO1A, BBLN, SPTAN1, MT2A, ATF3,
ATP6V0D1, NAT1, CREG1, SLC26A3, STXBP1, GALNT3, HERC6, FOS, LCN2, CCNG2, MT1HL1, AK1, FOSB, DRC9, KCNMA1, ZDHHC11, TNNT1, NPC1, FUCA1, SRGN, HSPA1A, PRKACB, NLRP2, CDKN1C, GADD45B,
P4HB, GNAI2, ASMTL, CKM, H1-2, GPX3, SPINK2, CYB5R1, VCL, CEP70, PEG10, EEF1A2, IDI1, PRSS3, HLA-DQA1, HPCAL1, RARRES1, CYBB, PDGFRA, JUNB, RIOK3, LUM, CXCL13, GLRX, CYLD,
CLU, DDX3Y, HERC5, MX1, NEB, PTPN1

Decreased expression (108):
- UBA2 (ubiquitin like modifier activating enzyme 2)
- PTGER3 (prostaglandin E receptor 3)
- DIAPH2 (diaphanous related formin 2)
- ACAN (aggrecan)
- CKAP4 (cytoskeleton associated protein 4)
- ST3GAL6 (ST3 beta-galactoside alpha-2,3-sialyltransferase 6)
- GALNT7 (polypeptide N-acetylgalactosaminyltransferase 7)
- AUTS2 (activator of transcription and developmental regulator AUTS2)
- CA12 (carbonic anhydrase 12)
- FAS (Fas cell surface death receptor)
- HEY1 (hes related family bHLH transcription factor with YRPW motif 1)
- MARCKSL1 (MARCKS like 1)
- SOX2 (SRY-box transcription factor 2)
- TYMS (thymidylate synthetase)
- DARS1 (aspartyl-tRNA synthetase 1)
- NREP (neuronal regeneration related protein)
- UBE2E3 (ubiquitin conjugating enzyme E2 E3)
- UBE2E1 (ubiquitin conjugating enzyme E2 E1)
- ZHX2 (zinc fingers and homeoboxes 2)
- ID4 (inhibitor of DNA binding 4)
- LRRC41 (leucine rich repeat containing 41)
- SINHCAF (SIN3-HDAC complex associated factor)
- IGF2BP2 (insulin like growth factor 2 mRNA binding protein 2)
- PARP2 (poly(ADP-ribose) polymerase 2)
- COL4A1 (collagen type IV alpha 1 chain)
- EFS (embryonal Fyn-associated substrate)
- KEAP1 (kelch like ECH associated protein 1)
- NRIP1 (nuclear receptor interacting protein 1)
- SLC7A11 (solute carrier family 7 member 11)
- SPRY2 (sprouty RTK signaling antagonist 2)
- NME4 (NME/NM23 nucleoside diphosphate kinase 4)
- TMEM47 (transmembrane protein 47)
- ALDH5A1 (aldehyde dehydrogenase 5 family member A1)
- PLK1 (polo like kinase 1)
- RGCC (regulator of cell cycle)
- ST6GAL1 (ST6 beta-galactoside alpha-2,6-sialyltransferase 1)
- QKI (QKI, KH domain containing RNA binding)
- HOXB2 (homeobox B2)
- CTPS1 (CTP synthase 1)
- RBMX (RNA binding motif protein X-linked)
- TGFBI (transforming growth factor beta induced)
- ALDH3A1 (aldehyde dehydrogenase 3 family member A1)
- TRIB1 (tribbles pseudokinase 1)
- SUV39H1 (SUV39H1 histone lysine methyltransferase)
- NSMAF (neutral sphingomyelinase activation associated factor)
- TCF12 (transcription factor 12)
- SYNCRIP (synaptotagmin binding cytoplasmic RNA interacting protein)
- TCERG1 (transcription elongation regulator 1)
- MFAP5 (microfibril associated protein 5)
- CYTIP (cytohesin 1 interacting protein)
- PLCB1 (phospholipase C beta 1)
- CCND1 (cyclin D1)
- PIP (prolactin induced protein)
- SELL (selectin L)
- USP7 (ubiquitin specific peptidase 7)
- FGF13 (fibroblast growth factor 13)
- MEIS2 (Meis homeobox 2)
- TNC (tenascin C)
- GABPB1 (GA binding protein transcription factor subunit beta 1)
- TLCD3A (TLC domain containing 3A)
- MAPK6 (mitogen-activated protein kinase 6)
- PHIP (PHIP subunit of CUL4-Ring ligase complex)
- ABCC4 (ATP binding cassette subfamily C member 4 (PEL blood group))
- CD200 (CD200 molecule)
- YWHAE (tyrosine 3-monooxygenase/tryptophan 5-monooxygenase activation protein epsilon)
- TIMM9 (translocase of inner mitochondrial membrane 9)
- BEX1 (brain expressed X-linked 1)
- PTPRZ1 (protein tyrosine phosphatase receptor type Z1)
- GPX2 (glutathione peroxidase 2)
- TLK2 (tousled like kinase 2)
- F5 (coagulation factor V)
- POU2AF1 (POU class 2 homeobox associating factor 1)
- GREM1 (gremlin 1, DAN family BMP antagonist)
- LIMS1 (LIM zinc finger domain containing 1)
- ALCAM (activated leukocyte cell adhesion molecule)
- IVNS1ABP (influenza virus NS1A binding protein)
- DST (dystonin)
- GSTO1 (glutathione S-transferase omega 1)
- NFKBIA (NFKB inhibitor alpha)
- PATZ1 (POZ/BTB and AT hook containing zinc finger 1)
- IPO5 (importin 5)
- RCN1 (reticulocalbin 1)
- AKR1C1 (aldo-keto reductase family 1 member C1)
- WEE1 (WEE1 G2 checkpoint kinase)
- CD58 (CD58 molecule)
- ECPAS (Ecm29 proteasome adaptor and scaffold)
- USP22 (ubiquitin specific peptidase 22)
- MDK (midkine)
- ANP32B (acidic nuclear phosphoprotein 32 family member B)
- COL4A2 (collagen type IV alpha 2 chain)
- TBC1D9 (TBC1 domain family member 9)
- VCAN (versican)
- HDDC2 (HD domain containing 2)
- NUP62 (nucleoporin 62)
- ZMYND11 (zinc finger MYND-type containing 11)
- TCF4 (transcription factor 4)
- GAS2 (growth arrest specific 2)
- KPNB1 (karyopherin subunit beta 1)
- ARID1A (AT-rich interaction domain 1A)
- HDGF (heparin binding growth factor)
- OBSL1 (obscurin like cytoskeletal adaptor 1)
- MYC (MYC proto-oncogene, bHLH transcription factor)
- BTG3 (BTG anti-proliferation factor 3)
- SLC39A8 (solute carrier family 39 member 8)
- RAB13 (RAB13, member RAS oncogene family)
- SENP6 (SUMO specific peptidase 6)
- CDKN1B (cyclin dependent kinase inhibitor 1B)
- SUMO3 (small ubiquitin like modifier 3)

Set: BRD-A19037878_trichostatin A_A673_6.0_h_10.0_um
